CB-12-HC20_10uM
Homo sapiens, Harmonizome dataset NIBR DRUG-seq U2OS MoA Box Gene Expression Profiles

Dose=10uM, Palmidrol, Cannabinoid CB2 Agonists targeting CNR2, GPR55 (Novartis, 4671)

Link: https://pubchem.ncbi.nlm.nih.gov/compound/4671
Set type: drug perturbation
Association: gene-drug perturbation associations by differential expression of gene following drug perturbation
Measurement: gene expression by RNA-seq

Increased expression (214):
RPLP1, RPS15, RPL18A, C19orf33, COX8A, COX6B1, GUK1, RPL37A, RPL18, RPS27, RPLP2, RPL38, NDUFA9, VPS28, RPL28, TNNI3, TIMM17B, RPS21, RPS29, ROMO1, KRT17, RPS19, ZNHIT1, RPS3, ATOX1,
RABAC1, UBA52, MZT2B, RPL35A, ATP6V0B, RPS9, SSR4, UBB, FAU, UQCR10, SCAND1, COX5B, MYL2, MVP, UBC, PHPT1, UQCR11, SERF2, NDUFB7, RPL37, FES, CRYAB, RPL36, LSM7, CISD3,
MICOS13, POLR2L, NAA38, ASL, C12orf57, RPS10, CST3, YIF1B, LGALS1, SELENOM, MRPL52, LMNA, NDUFA13, PSMC3, UQCC3, DDAH2, NDUFA11, CKB, NDUFB10, SNRPB, TMEM9, TAGLN, C19orf53, RPL35, HMGA1,
ETHE1, TMEM109, TMSB10, MZT2A, UXT, CENPM, FIS1, COX6A1, RPL8, POLR2E, PFDN5, GSTP1, UQCRQ, SSNA1, BLVRB, RBP1, BCL7C, RPL34, TMA7, EDF1, NHP2, ARL2, TMEM258, TMEM160, IFITM3,
RPL39, C1orf198, SNRPD2, NDUFA3, TSTD1, RPL41, KRT18, OST4, COX7A2, CENPX, RHOC, NDUFA2, ANAPC11, ASAH1, RPL27, PLPP2, UQCC2, YIF1A, HSPB1, PTP4A3, MRPL13, GADD45GIP1, SEC61A1, MRPL14, GAPDH,
TIMP1, PRDX5, ERGIC3, RPL31, ALKBH7, GPX4, ECI1, RPL15, RPS18, MYL12B, TBCB, MT1E, S100A2, COMMD4, MTLN, SELENOW, CIB1, TMEM256, FUOM, CBX7, TMEM205, LAMTOR1, C19orf81, OAS1, BLOC1S1,
CLIC1, HSD17B10, EGFL7, TSPO, CCNI, A1BG, ZNRD2, RPS17, ATP5F1E, S100A9, CD300A, EIF5AL1, TECR, DLGAP4, RPS19BP1, NSDHL, NDUFV1, NDUFC2, LRRC75A, FKBP2, DYNLRB1, GPAA1, AP2S1, LAGE3, CUEDC2,
NT5C, DMAC1, PSME2, CCDC142, DTYMK, MFSD2B, ZNF90, PLEKHJ1, CCDC167, FAM50A, RNASEK, MYDGF, RPS25, NF2, MAPKAPK2, SF3B5, UNC13D, UBL5, HCFC1R1, AP1S1, NDUFB9, MFAP2, RPL30, ITPA, MAD2L2,
MRPL41, TIMM10, RPS11, NNMT, OBSL1, NIBAN2, GLMN, MPG, DNAJB2, METRN, KISS1, PHB2, RPL19, POLR2F

Decreased expression (106):
NFKBIA RXYLT1 LRRC37B RPL11 TARDBP RBPJ SAV1 ALDH9A1 MYL6 TOR1B RPS14 SF3B6 CDKN3 C1orf216 UBAP2 SPG21 CMTM3 WTAP RNPS1 HRNR CAV1 FRMD5 RHNO1 YBX3 RNF11
PPP1R26 GFM2 PPDPF DAND5 FHL2 ZNF740 RPL4 IFNGR1 STK38 INTS4 TPT1 DDB2 ZSCAN29 FSTL1 CERS6 EI24 PFDN1 KTN1 COTL1 EIF1 GOLGA4 MAGED1 LDHB BRF2 SF1
DCAF7 FAM168B CDC6 KIF5B PTMA SLC39A10 NDN YBX1 CDC42BPA CALM1 URI1 EEF1A1 CKAP4 TPM1 TLE1 NMRK1 RHOB BOD1 RPS4X MRGBP MTHFD2 HNRNPAB MAGEF1 ARPC1A FEN1
FAM241B AP3S1 CDC20 SLC25A21 ACTN1 EID1 PGK1 GJD3 PRAME MORF4L2 TMSB4X VIM MTDH PPM1G MCM3 MRFAP1 CERK RANBP2 DHX9 RRM2 DIP2B XPO1 CEBPG LPIN1 AEN
EIF3M MTA2 CUL4A CDK6 TFG STYXL1
